CPC012 HCC515 6H-trichostatin a-10.0
Homo sapiens, Enrichr library LINCS L1000 Chem Pert

Set type: genes differentially expressed after treatment with a drug or compound
Resource: https://clue.io/

Up-regulated or higher (111):
- GNB5 (G protein subunit beta 5)
- ALOX5AP (arachidonate 5-lipoxygenase activating protein)
- HAVCR1 (hepatitis A virus cellular receptor 1)
- C1orf35 (chromosome 1 open reading frame 35)
- PRCP (prolylcarboxypeptidase)
- ANGEL2 (angel homolog 2)
- GORASP2 (golgi reassembly stacking protein 2)
- KAT6B (lysine acetyltransferase 6B)
- TAF7L (TATA-box binding protein associated factor 7 like)
- DST (dystonin)
- MIA2 (MIA SH3 domain ER export factor 2)
- GRK6 (G protein-coupled receptor kinase 6)
- DMWD (DM1 locus, WD repeat containing)
- C11orf71 (chromosome 11 open reading frame 71)
- PPIB (peptidylprolyl isomerase B)
- FAM182B (family with sequence similarity 182 member B)
- DNAH3 (dynein axonemal heavy chain 3)
- ENSA (endosulfine alpha)
- PROS1 (protein S)
- DSG2 (desmoglein 2)
- ATP5MJ (ATP synthase membrane subunit j)
- CAPRIN1 (cell cycle associated protein 1)
- XK (X-linked Kx blood group antigen, Kell and VPS13A binding protein)
- CYP51A1 (cytochrome P450 family 51 subfamily A member 1)
- MELK (maternal embryonic leucine zipper kinase)
- AAK1 (AP2 associated kinase 1)
- RADX (RPA1 related single stranded DNA binding protein, X-linked)
- COL11A2 (collagen type XI alpha 2 chain)
- ARHGAP28 (Rho GTPase activating protein 28)
- STX1A (syntaxin 1A)
- HEY1 (hes related family bHLH transcription factor with YRPW motif 1)
- ACO2 (aconitase 2)
- IDH3B (isocitrate dehydrogenase (NAD(+)) 3 non-catalytic subunit beta)
- ADARB1 (adenosine deaminase RNA specific B1)
- ISOC1 (isochorismatase domain containing 1)
- CUL4B (cullin 4B)
- ADRA1A (adrenoceptor alpha 1A)
- C1QB (complement C1q B chain)
- C1QA (complement C1q A chain)
- IL22RA1 (interleukin 22 receptor subunit alpha 1)
- WASHC3 (WASH complex subunit 3)
- APOE (apolipoprotein E)
- H2AX (H2A.X variant histone)
- LHFPL6 (LHFPL tetraspan subfamily member 6)
- NAXD (NAD(P)HX dehydratase)
- CTBP1 (C-terminal binding protein 1)
- DOCK6 (dedicator of cytokinesis 6)
- ARL4C (ARF like GTPase 4C)
- COPS7B (COP9 signalosome subunit 7B)
- CA12 (carbonic anhydrase 12)
- GABRA6 (gamma-aminobutyric acid type A receptor subunit alpha6)
- TEDC2 (tubulin epsilon and delta complex 2)
- CD93 (CD93 molecule)
- APBA1 (amyloid beta precursor protein binding family A member 1)
- FBXO24 (F-box protein 24)
- CFAP68 (cilia and flagella associated protein 68)
- CALM3 (calmodulin 3)
- OPCML (opioid binding protein/cell adhesion molecule like)
- PDLIM4 (PDZ and LIM domain 4)
- EPOR (erythropoietin receptor)
- P2RY2 (purinergic receptor P2Y2)
- ITGB4 (integrin subunit beta 4)
- DTNA (dystrobrevin alpha)
- GADD45A (growth arrest and DNA damage inducible alpha)
- HTR5A (5-hydroxytryptamine receptor 5A)
- FAH (fumarylacetoacetate hydrolase)
- BBIP1 (BBSome interacting protein 1)
- LOC220594
- GNG12 (G protein subunit gamma 12)
- TMEM97 (transmembrane protein 97)
- IGHM (immunoglobulin heavy constant mu)
- CEP68 (centrosomal protein 68)
- FOXC2 (forkhead box C2)
- CLU (clusterin)
- EPS8L1 (EPS8 signaling adaptor L1)
- CORO1A (coronin 1A)
- HSPH1 (heat shock protein family H (Hsp110) member 1)
- CEP72 (centrosomal protein 72)
- PTPRO (protein tyrosine phosphatase receptor type O)
- DNTTIP2 (deoxynucleotidyltransferase terminal interacting protein 2)
- CHRDL1 (chordin like 1)
- GNAI2 (G protein subunit alpha i2)
- BMP10 (bone morphogenetic protein 10)
- GABBR1 (gamma-aminobutyric acid type B receptor subunit 1)
- CCNA1 (cyclin A1)
- CREG1 (cellular repressor of E1A stimulated genes 1)
- KLHL20 (kelch like family member 20)
- ABR (ABR activator of RhoGEF and GTPase)
- MAP3K4 (mitogen-activated protein kinase kinase kinase 4)
- ZNF586 (zinc finger protein 586)
- COPS8 (COP9 signalosome subunit 8)
- STUM (stum, mechanosensory transduction mediator homolog)
- C2CD2L (C2CD2 like)
- CDH17 (cadherin 17)
- FRMPD1 (FERM and PDZ domain containing 1)
- GOLGA1 (golgin A1)
- IGFBP1 (insulin like growth factor binding protein 1)
- IL16 (interleukin 16)
- BATF (basic leucine zipper ATF-like transcription factor)
- EDA (ectodysplasin A)
- ARIH1 (ariadne RBR E3 ubiquitin protein ligase 1)
- HLA-F-AS1 (HLA-F antisense RNA 1)
- KANSL1L (KAT8 regulatory NSL complex subunit 1 like)
- CTNNA1 (catenin alpha 1)
- APIP (APAF1 interacting protein)
- CALD1 (caldesmon 1)
- ERBIN (erbb2 interacting protein)
- PWP1 (PWP1 homolog, endonuclein)
- VCAM1 (vascular cell adhesion molecule 1)
- EXOG (exo/endonuclease G)
- NREP (neuronal regeneration related protein)

Down-regulated or lower (66):
ACTR2, ADM, AKR1C1, AKTIP, ALX3, APOBEC1, ARHGAP32, ARL4C, ASGR1, ASGR2, ASMT, ATP6V0C, ATP6V1C1, ATP9A, B3GALT1, BBS7, BHLHE40, BIN1, BRCA2, CAMK2B, CASP3, CD207, CD84, CDHR1, CDK5RAP3,
CDV3, CISD1, CYTH1, DAXX, DDX3X, DMAC2L, EHBP1, ERAP1, FAM120A, FAM120C, FAM149B1, FAM153A, FERMT2, FTSJ1, GAPDH, GLRX, GPR137, H3C8, HEG1, HILPDA, IL4R, JMJD6, MVB12B, NALF1, NUP93,
NUSAP1, PCLAF, PCM1, PHKB, RFX5, SH3BP5, SHC1, SLC25A16, SMNDC1, SPTAN1, STX4, TBP, TUBB6, XBP1, ZBTB35, ZNF821
